# troglitazone-1012

Organism: Homo sapiens
Source: Harmonizome dataset CMAP Signatures of Differentially Expressed Genes for Small Molecules
Set type: small molecule perturbation
Association: gene-small molecule associations by differential expression of gene following small molecule perturbation
Measurement: gene expression by microarray

Increased expression (100):
- FAM184A (family with sequence similarity 184 member A)
- DST (dystonin)
- NFATC1 (nuclear factor of activated T cells 1)
- SIX1 (SIX homeobox 1)
- DDIT3 (DNA damage inducible transcript 3)
- ICA1 (islet cell autoantigen 1)
- DNAH3 (dynein axonemal heavy chain 3)
- ZNF76 (zinc finger protein 76)
- RNF208 (ring finger protein 208)
- FSCN1 (fascin actin-bundling protein 1)
- TAOK3 (TAO kinase 3)
- KLHL25 (kelch like family member 25)
- MAP3K12 (mitogen-activated protein kinase kinase kinase 12)
- CDK3 (cyclin dependent kinase 3)
- RREB1 (ras responsive element binding protein 1)
- SLC35C1 (solute carrier family 35 member C1)
- LOC644450
- MCF2L (MCF.2 cell line derived transforming sequence like)
- CDK18 (cyclin dependent kinase 18)
- PDGFRL (platelet derived growth factor receptor like)
- GPER1 (G protein-coupled estrogen receptor 1)
- MEF2D (myocyte enhancer factor 2D)
- DIO2 (iodothyronine deiodinase 2)
- CCHCR1 (coiled-coil alpha-helical rod protein 1)
- CNGB3 (cyclic nucleotide gated channel subunit beta 3)
- KLF2 (KLF transcription factor 2)
- MTAP (methylthioadenosine phosphorylase)
- NF1 (neurofibromin 1)
- UTRN (utrophin)
- H3C2 (H3 clustered histone 2)
- PPP2R2B (protein phosphatase 2 regulatory subunit Bbeta)
- ATAT1 (alpha tubulin acetyltransferase 1)
- ANAPC13 (anaphase promoting complex subunit 13)
- KIAA0319L (KIAA0319 like)
- IFT38 (intraflagellar transport 38)
- EXTL3 (exostosin like glycosyltransferase 3)
- MIA2 (MIA SH3 domain ER export factor 2)
- MAPK8 (mitogen-activated protein kinase 8)
- SLC39A7 (solute carrier family 39 member 7)
- ZNF34 (zinc finger protein 34)
- HMGCS1 (3-hydroxy-3-methylglutaryl-CoA synthase 1)
- NDUFB8 (NADH:ubiquinone oxidoreductase subunit B8)
- CA11 (carbonic anhydrase 11 (inactive))
- PDK2 (pyruvate dehydrogenase kinase 2)
- MINK1 (misshapen like kinase 1)
- ATF3 (activating transcription factor 3)
- ATRNL1 (attractin like 1)
- ZNF205 (zinc finger protein 205)
- ADAM22 (ADAM metallopeptidase domain 22)
- WSB1 (WD repeat and SOCS box containing 1)
- DNAJC12 (DnaJ heat shock protein family (Hsp40) member C12)
- ABCC3 (ATP binding cassette subfamily C member 3)
- GNAZ (G protein subunit alpha z)
- ICAM1 (intercellular adhesion molecule 1)
- IRAK4 (interleukin 1 receptor associated kinase 4)
- C3 (complement C3)
- ZFP30 (ZFP30 zinc finger protein)
- PPIL2 (peptidylprolyl isomerase like 2)
- LYRM9 (LYR motif containing 9)
- JAKMIP2 (janus kinase and microtubule interacting protein 2)
- MAFF (MAF bZIP transcription factor F)
- SLC25A23 (solute carrier family 25 member 23)
- ZNF10 (zinc finger protein 10)
- FGFR1 (fibroblast growth factor receptor 1)
- TMEFF1 (transmembrane protein with EGF like and two follistatin like domains 1)
- PBX2 (PBX homeobox 2)
- KAZALD1 (Kazal type serine peptidase inhibitor domain 1)
- OVGP1 (oviductal glycoprotein 1)
- DSC2 (desmocollin 2)
- SFTPB (surfactant protein B)
- CLCF1 (cardiotrophin like cytokine factor 1)
- ZNF235 (zinc finger protein 235)
- RTN2 (reticulon 2)
- HSPA6 (heat shock protein family A (Hsp70) member 6)
- RND1 (Rho family GTPase 1)
- COPS8 (COP9 signalosome subunit 8)
- AMT (aminomethyltransferase)
- DNAJB12 (DnaJ heat shock protein family (Hsp40) member B12)
- PCDH7 (protocadherin 7)
- PITX1 (paired like homeodomain 1)
- EGR1 (early growth response 1)
- KYAT1 (kynurenine aminotransferase 1)
- SLC1A4 (solute carrier family 1 member 4)
- KIF5C (kinesin family member 5C)
- FOS (Fos proto-oncogene, AP-1 transcription factor subunit)
- GPR137 (G protein-coupled receptor 137)
- HAUS5 (HAUS augmin like complex subunit 5)
- QSER1 (glutamine and serine rich 1)
- KLHL28 (kelch like family member 28)
- LRIG1 (leucine rich repeats and immunoglobulin like domains 1)
- TBC1D17 (TBC1 domain family member 17)
- ZNF286A (zinc finger protein 286A)
- STK11 (serine/threonine kinase 11)
- TTC38 (tetratricopeptide repeat domain 38)
- TIMELESS (timeless circadian regulator)
- RDH11 (retinol dehydrogenase 11)
- VAV1 (vav guanine nucleotide exchange factor 1)
- WIPI2 (WD repeat domain, phosphoinositide interacting 2)
- CDC25C (cell division cycle 25C)
- PTPRS (protein tyrosine phosphatase receptor type S)

Decreased expression (100):
ABHD14A, ACSL4, ACTN4, ACYP2, ADGRE5, AFAP1, AKAP12, ALPK1, ANKS1A, ANP32A-IT1, BBS7, BCOR, BMERB1, BMP4, C1orf216, C6orf47, CARS2, CCDC85C, CCDC88C, CENPT, CHKB, CISH, CLCN2, CLIP4, COQ6,
CRABP1, CUEDC1, DCP1A, DIXDC1, EGLN3, EPPK1, FBRS, FER, FILIP1L, FOXRED2, GABPA, GLB1L, GPATCH3, GRTP1, GRWD1, GTF2I, HPS6, IRF7, ITPKB, KCNN4, LMCD1, LOC642236, MAP1S, MAP3K1, MAP3K20,
MAPKBP1, MC1R, MMP15, MNX1, MPI, MTA2, MTCL1, MVD, NAIP, NDE1, NECAP2, NR1H3, OGDH, PCDHA6, PGP, PGR, POLR1G, PPP6R2, PYCR3, RAB33B, RAB8B, RFTN1, RP2, RPUSD2, SEMA4A,
SIDT1, SLC25A22, SLC8B1, SNAPC2, SPRYD7, STARD5, STBD1, STRN, SUV39H2, TAF4B, TCTN2, TEDC2, THBS3, TIMP2, TMEM62, TNS2, TRMT2A, UBE2W, UBQLN4, VEGFC, XK, XRCC3, ZC3H3, ZNF282, ZNF665
